AV-608
Homo sapiens, Enrichr library LINCS L1000 Chem Pert Consensus Sigs

Set type: genes differentially expressed after treatment with a drug or compound
Resource: https://maayanlab.cloud/sigcom-lincs/#/Download

Up-regulated or higher (249):
ACOX2, ACP5, ACTG2, ACTN1, ADA2, ADAT1, ADGRE1, AKR1B1, ALDH3A2, ALDH3B1, ANO10, AP1M2, AP1S2, APOC1, AR, ARHGEF18, ARPC1A, ARPC1B, ATP5F1C, AXL, BCAS3, BCHE, BEX1, BNC2, BRINP3,
C3, C7, C9, CASP10, CBS, CCNF, CD1D, CD320, CD44, CD48, CD74, CDA, CDC42EP3, CDCA4, CDH18, CDH6, CENPU, CEP70, CHGB, CKAP4, CKB, CLCA1, CNN1, COG7, COPE,
COQ8A, CPEB1, CSGALNACT1, CST6, CTNND1, CTPS1, CXADR, CXCL9, CYP51A1, DCT, DEGS1, DES, DHTKD1, DIPK1A, DLD, EMP2, EMP3, EMX2, ENO2, EPHB6, EPHX1, EREG, EXT1, F12, FABP1,
FABP6, FABP7, FAM171A1, FCMR, FGA, FGB, FGG, FOS, FSD1, FXYD5, FXYD6, G6PD, GALE, GALNT12, GAP43, GLIPR1, GNA14, GNAS, GPM6A, GPRC5A, GPX3, GRB14, GSDME, GUSB, HACD1,
HAMP, HIRA, HMGB2, HMGCS1, HP, HPCAL1, HSD17B11, HTRA1, IFITM3, IGFBP1, IGLL1, IKBKE, INA, IPO13, ITGA4, ITGA8, ITGAE, JADE2, JCHAIN, JUNB, KCNJ16, KMO, KYNU, LAPTM4B, LDLRAP1,
LGALS2, LRIG1, LSP1, LTA4H, MAGEC2, MAGED1, MAMLD1, MAOA, MGAM, MLPH, MMP8, MRPL40, MRPS2, MSMO1, MSRB1, MSRB2, MTG1, MTPAP, MYH10, MYH11, MYOF, NAMPT, NANS, NBL1, NCAM1,
NELFCD, NELL2, NES, NME4, NMU, NR1H2, NR4A2, NRCAM, NUAK1, NUDT9, NUSAP1, NVL, NYNRIN, OAT, P3H2, PACSIN3, PAPSS2, PBLD, PBX3, PCSK1N, PDE8B, PEG10, PFKL, PFN1, PFN2,
PIP4K2A, PLAC8, PLAT, PLEK2, PLIN3, PLN, PLOD2, PMEL, PNMA2, PON3, PRAME, PRKCA, PRUNE2, PSMB8, PSRC1, PUF60, RAB31, RAD51C, RARRES1, REEP1, RHOB, RNF130, RPN2, RRM2, S100A7,
S100A8, SCD, SCG5, SH3BGRL, SINHCAF, SLC1A1, SLC1A3, SLC35F2, SLC37A4, SLC46A3, SLC47A1, SLC7A7, SLPI, SMAGP, SOCS2, SORBS2, SORT1, SOX11, SPANXC, SPCS3, SPINK2, SPOCK2, SRD5A1, SRPRA, SRPX,
SSX1, STC1, STXBP2, SV2A, SVIL, TBC1D9B, TENT5C, TGM2, TIMM22, TIMP1, TMEM255A, TMOD1, TNFRSF17, TNIK, TPM4, TRIB2, TUBB4B, TXNDC9, TYRP1, UBE3B, WDR1, WWC1, YME1L1, ZG16

Down-regulated or lower (245):
PCOLCE, MMP3, EIF2S3, LYZ, CLDN1, CD36, TACSTD2, DAXX, TM4SF1, CLEC3B, CALML3, GLUL, DRC9, PDLIM4, WNK1, NDUFAF4, KRT17, FBN2, ALDH5A1, LMO2, PAX5, KRT13, AQP1, COL15A1, FGFR1,
GZMB, FSCN1, CX3CL1, CLU, CDK19, SDC2, WNT5A, LAMP5, ZNF551, MXRA5, FABP4, KRT5, PNN, PTHLH, PDHX, AOPEP, PLS3, RGCC, SERPINA5, FILIP1L, GRP, HOXC6, TP63, IKZF1, ELF5,
GNAI1, SLC16A1, ENPP2, PEG3, TNFAIP6, ZNF304, GATA2, ARG2, NID1, COL3A1, ACKR3, CCN2, GNLY, GAREM1, CEP57, DSG3, SCUBE2, NPY1R, ZNF586, FBN1, SLC6A14, PPBP, RRS1, TSPAN8, CXCL5,
VDAC1, DLK1, BCL2L2, SPRR1B, LPAR6, KIAA0753, IFRD2, TMEM100, COL14A1, HSPA8, EGFL6, CCNG2, FRMD4B, COL5A2, KRT15, MT1M, SOX9, KRT23, IVNS1ABP, TRIM29, SLC31A2, SPRR1A, INHBB, EVA1B, DCN,
GRK5, RFX5, EHF, BTG2, CXCL14, DSC3, PF4, TBX3, TCIM, ITGA6, IL1RN, TPBG, TESK1, SFN, TRIM22, ANPEP, HSPA6, ANO1, CXCL12, GNA15, SLK, SIAH2, SNCG, CRIP1, PPP1R16B,
ISLR, CST1, CCND2, NCOA2, GJA1, LYPLA1, CDKN2C, TXNIP, PIK3IP1, SFRP4, ZNF107, SCD5, APOL1, TOM1L1, PPIB, ASPN, AGTR1, KRT6B, SOS1, BCL2L1, CDKN2A, NFATC3, MMD, S100P, TBL1XR1,
LDLRAD4, ABCC5, BCAS1, HOXB2, VAMP1, RTN2, KRT14, ARHGEF40, SLC39A6, CCL13, GPC3, FBLN2, FCER1A, SELENOP, PRRG1, TRPS1, PALMD, PCSK5, MEOX2, RAB40B, SCGB2A2, LANCL1, CXCL3, PPARG, MAN1A1,
CDKN1B, PHLDA1, CFH, CSF2RB, PERP, VAV3, IL17RB, SSBP2, MAPK13, NTRK2, LRRFIP1, RELB, VPS13C, FCGRT, GOLGA8A, DUSP7, CD93, TGIF1, SECISBP2L, GAB2, MAFB, HSPH1, OGN, STC2, TCN1,
DMD, ATF5, WSB1, MTUS1, HOXB6, SERPINB5, CYP4B1, MME, CEACAM1, F13A1, SLCO4A1, HBB, CDH5, GABRP, SIRT3, LUM, SPON2, TOB1, HSPA4L, EIF5A, CYP26B1, MSX1, LSM5, RAPGEF5, CXCL2,
ANXA1, GK, MYBL1, ADAMTS5, KRT16, MYBPC1, COL2A1, CYB5R2, CLDND1, PCSK6, RCBTB2, ITIH5, ARHGAP29, THBS4, CRABP2, LMO4, ADIRF, CCNB2, RPS6KA5, IFI27
